CPC016 MCF7 24H-vincristine sulfate-10.0
Homo sapiens, Enrichr library LINCS L1000 Chem Pert

Set type: genes differentially expressed after treatment with a drug or compound
Resource: https://clue.io/

Up-regulated or higher (89):
- PROS1 (protein S)
- EIF5B (eukaryotic translation initiation factor 5B)
- ZNF93 (zinc finger protein 93)
- ARHGAP25 (Rho GTPase activating protein 25)
- DTL (denticleless E3 ubiquitin protein ligase adapter)
- LAMP5 (lysosome associated membrane protein 5)
- ZNHIT3 (zinc finger HIT-type containing 3)
- GRID2 (glutamate ionotropic receptor delta type subunit 2)
- CACNA1C (calcium voltage-gated channel subunit alpha1 C)
- CDK19 (cyclin dependent kinase 19)
- DNAL4 (dynein axonemal light chain 4)
- HNRNPDL (heterogeneous nuclear ribonucleoprotein D like)
- ASMTL (acetylserotonin O-methyltransferase like)
- SPDL1 (spindle apparatus coiled-coil protein 1)
- CHRNA4 (cholinergic receptor nicotinic alpha 4 subunit)
- PRPF18 (pre-mRNA processing factor 18)
- PTK2B (protein tyrosine kinase 2 beta)
- CYLD (CYLD lysine 63 deubiquitinase)
- KCNF1 (potassium voltage-gated channel modifier subfamily F member 1)
- CDC40 (cell division cycle 40)
- COPZ1 (coat protein complex I subunit zeta 1)
- ANKRA2 (ankyrin repeat family A member 2)
- BCLAF1 (BCL2 associated transcription factor 1)
- CDC42EP4 (CDC42 effector protein 4)
- MVB12B (multivesicular body subunit 12B)
- MPIG6B (megakaryocyte and platelet inhibitory receptor G6b)
- OGFOD1 (2-oxoglutarate and iron dependent oxygenase domain containing 1)
- JPT2 (Jupiter microtubule associated homolog 2)
- HTR3A (5-hydroxytryptamine receptor 3A)
- CCL18 (C-C motif chemokine ligand 18)
- RFC5 (replication factor C subunit 5)
- BHLHE40 (basic helix-loop-helix family member e40)
- IMPG1 (interphotoreceptor matrix proteoglycan 1)
- COL4A1 (collagen type IV alpha 1 chain)
- ZNHIT1 (zinc finger HIT-type containing 1)
- BAZ2A (bromodomain adjacent to zinc finger domain 2A)
- AURKA (aurora kinase A)
- CEP104 (centrosomal protein 104)
- C2 (complement C2)
- RPN1 (ribophorin I)
- HMX1 (H6 family homeobox 1)
- ADAM17 (ADAM metallopeptidase domain 17)
- TAF1A (TATA-box binding protein associated factor, RNA polymerase I subunit A)
- ALG12 (ALG12 alpha-1,6-mannosyltransferase)
- AIMP2 (aminoacyl tRNA synthetase complex interacting multifunctional protein 2)
- PTPRA (protein tyrosine phosphatase receptor type A)
- ZSCAN12 (zinc finger and SCAN domain containing 12)
- CREBL2 (cAMP responsive element binding protein like 2)
- ANXA11 (annexin A11)
- APEH (acylaminoacyl-peptide hydrolase)
- COL4A3 (collagen type IV alpha 3 chain)
- CTRB2 (chymotrypsinogen B2)
- ACAA2 (acetyl-CoA acyltransferase 2)
- DKFZP434A062 (uncharacterized LOC26102)
- ZNF79 (zinc finger protein 79)
- CDX4 (caudal type homeobox 4)
- ZYX (zyxin)
- ZNHIT6 (zinc finger HIT-type containing 6)
- ZNF783 (zinc finger protein 783)
- AQP7 (aquaporin 7)
- ZSCAN16 (zinc finger and SCAN domain containing 16)
- ILK (integrin linked kinase)
- FAM149B1 (family with sequence similarity 149 member B1)
- ESRRA (estrogen related receptor alpha)
- ERLIN1 (ER lipid raft associated 1)
- ZP2 (zona pellucida glycoprotein 2)
- RAD50 (RAD50 double strand break repair protein)
- ZNF839 (zinc finger protein 839)
- ARF4 (ARF GTPase 4)
- ZPBP (zona pellucida binding protein)
- ZNHIT2 (zinc finger HIT-type containing 2)
- ZNF787 (zinc finger protein 787)
- DCTD (dCMP deaminase)
- SH3BP5 (SH3 domain binding protein 5)
- OTOF (otoferlin)
- DKK3 (dickkopf Wnt signaling pathway inhibitor 3)
- PTPRB (protein tyrosine phosphatase receptor type B)
- CEP76 (centrosomal protein 76)
- PIGB (phosphatidylinositol glycan anchor biosynthesis class B)
- RAC2 (Rac family small GTPase 2)
- PPIL2 (peptidylprolyl isomerase like 2)
- ZRSR2 (zinc finger CCCH-type, RNA binding motif and serine/arginine rich 2)
- ARF6 (ARF GTPase 6)
- CLDN7 (claudin 7)
- GPRASP3 (G protein-coupled receptor associated sorting protein family member 3)
- BCR (BCR activator of RhoGEF and GTPase)
- CDHR1 (cadherin related family member 1)
- XRCC4 (X-ray repair cross complementing 4)
- ATRAID (all-trans retinoic acid induced differentiation factor)

Down-regulated or lower (102):
NPHP4 DNAJC6 PRDM4 FZD9 ARIH2 ARHGEF18 CD3G BMP1 MATCAP2 MTCL1 CDC14A DHX9 ACTB CES3 ATP2C1 CHRNA5 CAPRIN2 BHMT2 IFFO1 RALA COPS8 FOLH1 CENPN SYPL1 CNOT4
CLDN11 DUSP3 REEP4 DUSP7 ANK1 LSR PTGDR EIF4EBP1 ANKRD12 IQCH PPIA ARL1 COPB2 WASHC5 DSP PREPL AMD1 PPFIBP2 LDHC RAB27A LAGE3 ALDOC DCAKD NRSN2 TMEM267
ANXA3 CHPT1 GREM1 COPS7B DNAJA2 PRPH CYP4A11 CBFA2T2 PKLR CD7 WIPF2 TP53BP1 CDKN1A PIP4K2B DNAH17 SYNE2 SATB1 NPEPL1 TM9SF3 CLN3 ZNF862 CYCS IGFBP1 AKAP13 ANO10
ACOX3 COMT FN1 PGGHG NRP1 ATP2A3 ELK4 TCF12 CASKIN2 ZNF451 ADRB1 CTNNA1 ZNF821 CDK4 CD4 CALCRL MYL9 IL1A DLK2 CLTC PTMA NR4A2 ANKRD2 BCL6 ETF1
TOPBP1 BCAR3
